BRD-K53456628
Homo sapiens, Harmonizome dataset LINCS L1000 CMAP Chemical Perturbation Consensus Signatures

Set type: small molecule perturbation
Association: gene-small molecule associations by differential expression of gene following small molecule perturbation
Measurement: gene expression by L1000 assay

Increased expression (199):
PRKACA, PBX3, GNG3, PYCR1, RXRA, KCNQ1, ATP6V1A, ONECUT1, SAMHD1, CPAP, PEG3, CD101, TARDBP, CFL1, GCDH, GRB2, GPR183, SP4, ALAD, DBP, USF2, TLR7, DENND1C, APLP1, PTCRA,
ISG15, SAE1, CNR1, DNASE1L3, ALS2CL, RC3H2, LILRA4, CDCA3, INTS8, RPS6KB1, IFIT1, SCAMP2, NR1H2, ROCK1, CKAP2, DHFR, FRS3, GLE1, RAB3IL1, NCBP1, PJA2, MED20, ATAD2, CSDC2, SRY,
RABGAP1, UGT2B15, NT5C3A, CREB3L1, DOLPP1, UBE4B, DGCR11, LRRC8D, ANGPTL3, GTF2F2, GNAO1, CD8A, SESN1, DYSF, SERPINA4, AGPAT1, ABHD8, UBAC1, CALB2, UBE2Q1, CA7, TBC1D29P, SLC1A1, CALM3, RGS19,
NAGA, E2F8, KRT24, RSU1, NRG1, GAST, HIGD2A, SAC3D1, MOSPD3, ENTPD2, STK17B, CNGB1, ALDH3A2, EIF4G2, SNPH, EIF4EBP2, GRHL2, RAD21, UGT2B17, SLC17A4, NIPBL, GTF2A1, NXPE4, TRIM37, ATP5F1B,
LDHC, RPS24, USP5, UBE2S, PPIA, DARS2, CENPA, BSCL2, PCSK2, PPP6C, FBXW11, LILRB1, BCL11B, MAPK8, SSBP3, NTRK1, CD5L, TPX2, NCAPG2, GLS2, ARHGAP35, STMN2, SET, SERPINB10, NLRP3,
CD300A, PCBP3, HBS1L, DEPDC1, TNNT2, CCDC88C, ADH1C, GCNT4, RAB6A, CPN2, EPB41, AIF1, NCAPD2, BEST2, CEP104, TEF, BICRAL, GART, CALY, MCC, NUDT15, CD81, PLPBP, XAF1, CSDE1,
SYK, CMAHP, PCF11, SLC6A1, SLC17A6, LSM12, PPP1CC, MTUS2, SSNA1, CSNK1G1, HSD17B4, ST7L, BAAT, TMEM59L, AGPS, ITGAL, ANKRD53, PIK3R2, TNRC6B, PILRA, TEX2, CITED2, SLC10A1, KIF20A, MYOG,
RAB14, KPNA2, COX6C, PEX6, SCN2B, CD1E, CDR2L, CTNND1, PRIM2, HMGB1, RTN3, CLPTM1, PTPRJ, COPS2, CSNK1A1, CRISP2, CSTF3, CAPN1, MYH8, SKA1, PPP4R3A, ATOH1, CLPB, GFRA2

Decreased expression (200):
FGFR1, ACVR1, LIF, GEM, FOSL1, CCN2, ISG20, RHOQ, METTL9, PER2, IER3, RNF24, GCNT3, MDK, HGSNAT, BLVRA, CXCL8, DUSP5, SLC16A4, TM4SF1, CRIP1, BIN3, DUSP4, GSTO1, TMEM208,
PXDC1, ARHGEF2, LRCH3, DUSP6, REV1, CCN4, NFKBIA, ABCC1, DYNC2LI1, PTGS2, PLIN2, LAMA1, CREB5, PCNX2, HNRNPDL, TRAF3, THBS3, NPAS2, STC1, PHLDA2, NLRP1, PHLDA1, PHC2, NIT2, TACC2,
BHLHE40, KLHDC4, VEGFA, SLC12A7, CA5B, PRDM13, DUSP14, POLR3C, CX3CL1, GFPT2, MAFF, SLC35G2, ITGA10, FOXD1, ZNF84, XBP1, RUFY2, GDF15, CD55, FHIP2B, FBXO22, DRAM1, MCL1, ZFP2, ABCA5,
CLCF1, FBXW4P1, WDR45, UPP1, PPRC1, ANPEP, TLCD3A, IGF2BP3, TNFRSF9, FKBP14, ALG13, PTHLH, CYP1B1, SULT1C2, MAP4K3, APOLD1, DERL2, SLC35E3, DNALI1, VEGFD, DDX10, KATNBL1, KRT1, LARP6, CEMIP,
FAM204A, SPRY1, UTP14A, NFE2, DNAJC10, POU4F1, CRY1, NDUFB2-AS1, FGF2, SCCPDH, SHOX, TFF3, STRA6, CITED1, SNUPN, HIBCH, ZNF593, CD34, MZT2A, TNFRSF12A, MGRN1, ABL2, PHYH, KRT33B, PLP2,
KLHL25, PCDHGB5, GTPBP2, SMAD3, APOBEC1, IL1R1, TWNK, CD28, ZNF354A, IL5RA, GNPDA1, BRS3, MAST4, PLK3, BRD9, EGR3, PIGL, PRAME, DMP1, MCOLN3, IGF1R, AGO2, MMP14, TBX3, SAP30BP,
CCL2, GOLT1B, AGA, EMP1, BACH1, IRS1, KRABD4, SPHK1, TP53I3, RBM28, BNIP3L, SLC24A1, FHL2, NFKBIE, PDGFRL, RIPK1, ELAPOR1, PCDHA5, LRP2, PDK3, BDH2, RELN, HILPDA, BMPR1A, POLR2H,
MSX1, TMEM185B, MAGEB1, LAMB3, STX4, TAOK1, FDFT1, ALOX12, CCDC22, MRTFB, METTL1, IL2RA, LSM5, SLC38A7, ADM, MANSC1, PRDM5, BAIAP2L2, BAZ1A, PIM1, ZNF200, RAB29, NOP14, TTC19, ZNF432
